# BRD-K92301463_-666_HT29_6.0_h_10.0_um

Organism: Homo sapiens
Source: Harmonizome dataset LINCS L1000 CMAP Signatures of Differentially Expressed Genes for Small Molecules
Set type: small molecule perturbation
Association: gene-small molecule associations by differential expression of gene following small molecule perturbation
Measurement: gene expression by L1000 assay

Increased expression (9):
- BAG3 (BAG cochaperone 3)
- CEBPA (CCAAT enhancer binding protein alpha)
- CHI3L1 (chitinase 3 like 1)
- FABP5 (fatty acid binding protein 5)
- FOSL1 (FOS like 1, AP-1 transcription factor subunit)
- HMOX1 (heme oxygenase 1)
- RPS4Y1 (ribosomal protein S4 Y-linked 1)
- SLC7A11 (solute carrier family 7 member 11)
- TNFRSF21 (TNF receptor superfamily member 21)

Decreased expression (9):
S100A9, THBS2, RGS2, HOXA5, VCAN, CEACAM5, PTGIS, TFPI2, S100A8
